Set: BRD-K29086754
Species: Homo sapiens
Database: Harmonizome dataset LINCS L1000 CMAP Chemical Perturbation Consensus Signatures
Set type: small molecule perturbation
Association: gene-small molecule associations by differential expression of gene following small molecule perturbation
Measurement: gene expression by L1000 assay

Increased expression (192):
CPN1, CSDE1, GIGYF2, TTLL4, KAT5, TNPO3, PSMD1, DIDO1, OTUB1, SRRM1, EYA3, BST1, TBC1D1, DSP, RAB25, CYP2C9, RIPK4, SORBS2, AGPAT1, RRAGA, DHX35, CFAP298, HSP90B2P, MAPK14, KHSRP,
ANP32A, ACTN1, ATP8B2, KDM1A, POU2AF1, DGCR11, TUBB1, ELL, CEACAM6, ITGB5, CPNE7, B4GALT1, DRD5, SRF, POTEKP, NALF2, CEBPD, EIF4B, STK25, RPS20, CYP26A1, DCTD, IFNB1, SLC8A2, TMCO6,
PLAA, LGR5, SLC43A1, PITX1, IFNA4, CAPNS1, GRAP2, MSRB2, PLCD1, SELENOW, UPF1, DNAH6, AMPD2, HIVEP3, PPP2CB, SERPINB2, CHMP2A, ITM2C, AAMP, ZNF783, LARP4B, CD82, GNB5, RNF146, TSPOAP1,
SF3B2, DLX5, ATP2C1, DRAP1, CCNL2, GGA1, HAUS5, PADI1, PKD1, STAT6, FBXL2, HSPB1, GDI2, LRRC61, ACTC1, NOL9, BAZ1B, TRAPPC6A, REPIN1, MYLK, RAB1B, ELK1, NUCLEOLIN, RAD23A, SPAG7,
TTLL1, NOC2L, DYNC1I2, ATXN8OS, CAPN1, NDUFA10, OBSL1, LAX1, BBS1, APOA2, IFNA10, CALR, SART1, LASP1, PRCP, LUC7L2, LRRC31, CORO1B, GDF5, LIMS2, LTB, PLPBP, S100A7, PPP1R10, TNC,
TMBIM1, GTF2H4, PBX2P1, MALT1, RAB13, PAX9, DMPK, TRMT112, DRC11, GAS6, CYP2E1, PITPNM1, CDK9, NECAP2, CAPZB, ZFY, FBXO46, PPP6R3, PLAUR, ENO3, TCTN2, TUBB2A, BCL11A, PSRC1, COPS7B,
LYST, DHX57, TRIP6, CA14, KRT24, HDAC2, MYO1C, KLC2, SPEG, ULBP1, CBX6, HDGF, ITIH2, LMTK2, AIP, KCNJ6, SYMPK, CLIP3, NUMA1, EIF3F, LY6G6D, MEX3D, ERLIN2, PDAP1, CR1,
NAB2, WASF2, MXD1, SERPINA10, EXTL2, SLC20A2, EIF4G1, SSB, NXF2, COG4, TAF6, SPINT2, MASP2, ART1, PCBP2, MEFV, DUSP2

Decreased expression (286):
ASTN2, KIF16B, PIWIL2, EBNA1BP2, PAEP, G3BP1, SLC4A8, MBTD1, KLHL28, LACTB2, NPIPB3, EIF1AX, TRAPPC2, CILK1, TIGAR, DHRS2, DHRS7, TERF1, LAMA2, GOLPH3, FKTN, SGPL1, ANOS1, ZNF721, CEP295,
SYNJ2BP, HOXD1, PDCL, ATP8B1, DBF4B, CASP6, SGCE, TAOK1, ADAM17, ZNF160, SPATA6, ZNF44, TMEM50A, IFNAR2, PIN1P1, NRG2, CCZ1B, VPS26A, GUSBP3, DCAF4, PDZD2, ENTPD5, SPAST, NPY2R, LIFR,
POLR2J4, MFSD11, ZNF623, CTNND2, PRPF4, EOLA2, DENR, HSPA12A, OPRPN, RDH14, PRPS2, GALNT6, ORC6, GPR157, SMC1A, NUP210, HSD17B7, AVIL, CDH5, TMEM165, IL13RA2, CLCN5, ZNF362, ANGEL2, DNMT3L,
ARHGEF3, GOLT1B, DOCK4, FLCN, MMRN2, ADAMTS3, BNIP3L, GALR1, NOX4, EOLA1, NANS, SLC25A46, ATG16L1, HAUS2, SC5D, KPNA2, NBEA, PCNA, PPM1B, LYPD1, IL20RA, PAIP1, THAP10, CHSY1, DNAJB14,
TRAPPC13, TBX4, PEG10, BAG5, TNFRSF10B, PKP2, RB1CC1, CYP17A1, PANK2, NAT8B, DDIT3, PANK3, SNX29P2, WBP4, COQ7, SAP30L, RUNDC3B, VEZT, ADAP2, NUP43, RNF186, TRPC6, TMX4, KCNMB4, UPP1,
FOXJ3, AKAP10, PPARD, LGALS3, ZFP2, PLGRKT, ZNF14, COX5A, TEX264, RORA, METTL2B, HELLS, SEMA6A, EGFR, NR4A2, POLR1B, L2HGDH, C5orf22, TMX1, SLC46A3, SLC35A3, POPDC2, PDGFD, CTTN, MKKS,
IDH3A, S1PR1, ACVRL1, RTRAF, FBXW12, DIP2A, DDX11, ZNF177, LYPLA1, CRYBG1, NAA16, C1orf56, ENOPH1, CAMLG, HAUS7, SLC31A1, TRPM8, KHDRBS3, OAS3, ZNF354A, NFIB, BCAT1, ZNF410, CRYBB2P1, CEP15,
FOXN3, CTSW, MOB3B, SLC5A1, SHCBP1, ESR2, CEP57, HPRT1, LRRC37A3, CKAP2, ETNK1, SLC25A32, RIMS2, ABHD18, UFM1, DZIP1, ADGRL3, SIGLEC1, YIPF4, HUS1, ODR4, CHST5, OGN, CAV2, TANC2,
TMBIM4, BTBD18, IFI27, NR5A1, EIF4E, INVS, FCF1, QKI, CLIC5, TAF1B, CEP112, ZNF443, MORC4, MSH4, BMAL1, JAM2, SNRNP27, PPEF1, TSKS, GNLY, ACSF2, CPSF6, KRAS, KLHL29, CBLL1,
GRK4, STXBP2, FBXO21, PKIA, ASPA, ZNF696, TIMM9, PANX1, SERPINA5, KCTD9, PPM1A, RCBTB1, OGG1, TSNAX, CCDC47, ZNF652, MAB21L1, GAPVD1, NXPE3, BICD1, SLC19A3, EIF5A2, CCNJL, PCDH8, SYTL2,
TNFSF13B, ARF4, NTAQ1, ELP6, GDPD3, ZNF506, USP46, LSAMP, IZUMO4, IL15, PTCH1, HDHD3, OPN1SW, CNTN1, ATF1, ZNF551, MTMR9, INSL3, TRIM9, SEPHS2, MYH15, UCN, PRKN, ETAA1, YARS2,
DCPH1, DDRGK1, SP2, NCALD, H2AC25, PSPH, HIF1A, KIF3A, ZNF79, SEMA3G, ZNF701
